Gene set: CPC017 A549 6H-tubocurarine chloride pentahydrate (+)-10.0
Species: Homo sapiens
Database: Enrichr library LINCS L1000 Chem Pert
Set type: genes differentially expressed after treatment with a drug or compound
Resource: https://clue.io/

Up-regulated or higher (72):
EN1, PAGR1, NSUN7, BRD3OS, HIF1A, AURKA, ZXDC, ARHGAP28, BBS4, CD86, AGAP2, ZNF821, IL2RB, DUSP7, ATP2A3, TAX1BP1, FBLN2, MEAK7, LAMA2, CNDP2, AHCYL2, SLC38A6, CFAP68, BRCA1, KERA,
OGT, CNPY3, KLF3-AS1, CCKBR, CEP135, SLC1A4, GAPDH, ZNF83, NR4A2, POU4F2, DEFB1, IFT81, CD27, CTRB2, NPRL3, RPL23AP7, LRPAP1, BNIP3, OAS2, MYO1F, FOXO3, PTPRF, GNAT1, CAPZA2, INHBE,
MCTP1, ATN1, CACNA1G, PSD4, IFNA2, PLXNB2, CRELD2, BLOC1S1, PWP1, ATF4, PRDM2, GNL3L, CDC42EP1, TOX4, NRP2, CNPPD1, HSPA13, CD8A, ANXA2P2, PAPPA2, ARHGAP35, ARMC9

Down-regulated or lower (57):
- AAK1 (AP2 associated kinase 1)
- ABHD6 (abhydrolase domain containing 6, acylglycerol lipase)
- ADK (adenosine kinase)
- AP1S1 (adaptor related protein complex 1 subunit sigma 1)
- APBA1 (amyloid beta precursor protein binding family A member 1)
- ARIH1 (ariadne RBR E3 ubiquitin protein ligase 1)
- ARTN (artemin)
- ASIC2 (acid sensing ion channel subunit 2)
- ASMT (acetylserotonin O-methyltransferase)
- ATP6V0E2 (ATPase H+ transporting V0 subunit e2)
- BMP10 (bone morphogenetic protein 10)
- C1orf35 (chromosome 1 open reading frame 35)
- CAB39 (calcium binding protein 39)
- CACNA1I (calcium voltage-gated channel subunit alpha1 I)
- CASP10 (caspase 10)
- CCDC33 (coiled-coil domain containing 33)
- CCDC40 (coiled-coil domain 40 molecular ruler complex subunit)
- CD47 (CD47 molecule)
- CD80 (CD80 molecule)
- CDK6 (cyclin dependent kinase 6)
- CENPS (centromere protein S)
- CHD3 (chromodomain helicase DNA binding protein 3)
- CHRNG (cholinergic receptor nicotinic gamma subunit)
- CLDN15 (claudin 15)
- CORO1A (coronin 1A)
- CPN2 (carboxypeptidase N subunit 2)
- CTTN (cortactin)
- CYP51A1 (cytochrome P450 family 51 subfamily A member 1)
- DCP1A (decapping mRNA 1A)
- DCPS (decapping enzyme, scavenger)
- DMWD (DM1 locus, WD repeat containing)
- DTNB (dystrobrevin beta)
- DTX2 (deltex E3 ubiquitin ligase 2)
- DYRK1B (dual specificity tyrosine phosphorylation regulated kinase 1B)
- EPOR (erythropoietin receptor)
- ERG (ETS transcription factor ERG)
- FBXO9 (F-box protein 9)
- GAR1 (GAR1 ribonucleoprotein)
- GRB10 (growth factor receptor bound protein 10)
- IGFBP2 (insulin like growth factor binding protein 2)
- LDB3 (LIM domain binding 3)
- MISP (mitotic spindle positioning)
- MRM1 (mitochondrial rRNA methyltransferase 1)
- NOSIP (nitric oxide synthase interacting protein)
- NR0B1 (nuclear receptor subfamily 0 group B member 1)
- NR0B2 (nuclear receptor subfamily 0 group B member 2)
- NT5DC2 (5'-nucleotidase domain containing 2)
- PACSIN3 (protein kinase C and casein kinase substrate in neurons 3)
- PHKA1 (phosphorylase kinase regulatory subunit alpha 1)
- PKD1L1-AS1 (PKD1L1 antisense RNA 1)
- PPIL2 (peptidylprolyl isomerase like 2)
- PRB1 (proline rich protein BstNI subfamily 1)
- SLC14A2 (solute carrier family 14 member 2)
- TMED10 (transmembrane p24 trafficking protein 10)
- TOP2A (DNA topoisomerase II alpha)
- USP15 (ubiquitin specific peptidase 15)
- ZNF232 (zinc finger protein 232)
